# CPC004 MCF7 6H-paroxetine hydrochloride-10.0

Organism: Homo sapiens
Source: Enrichr library LINCS L1000 Chem Pert
Set type: genes differentially expressed after treatment with a drug or compound
Resource: https://clue.io/

Up-regulated or higher (30):
CLPX, ANAPC5, CHRDL1, LDHC, BIRC2, LOXL1, CRB1, BATF, NAXD, ATP2B1, NUDT21, FOXM1, C2orf68, GYS1, CLCN7, ERLIN1, GBE1, KANSL1L, TMEM258, INVS, CACYBP, CBFA2T2, AMZ2, ZNF821, DLGAP4,
BHLHE40, CA12, DSG2, ARHGAP28, SLC25A46

Down-regulated or lower (11):
AFF1, BMP15, P2RY14, CDK10, URI1, DOCK6, CACNA1I, RBCK1, IDH3A, ECEL1, DR1
